Neurog3 Conditional expression (induced with doxycycline) mouse GSE3653 sample 2289
Mus musculus, Enrichr library Gene Perturbations from GEO

Study: GSE3653
Set type: genes differentially expressed after knockdown, knockout, mutation or overexpression of the named gene
Resource: http://www.ncbi.nlm.nih.gov/geo/

Up-regulated or higher (253):
1110038B12Rik 2410006H16Rik 3000002C10Rik 9530006C21Rik Abracl Acot13 Akr1a1 Akr1b1 Aldh9a1 Aldoa Apoe Atp5mc3 Atp5pf Atp6v0d1 Atp6v1g1 Bex3 Bex4 Blmh Bnip3 Bst2 Btf3 Ca4 Calr Cbr3 Cbx3
Cct5 Cd24a Cdc123 Cdca5 Cdh1 Cdk1 Cdk2ap1 Cdk4 Cfl1 Chmp4b Cks1b Cldn7 Clk1 Cnbp Cox6b1 Cox7a2l Cstb Ctsl Ddit4 Ddx1 Ddx17 Ddx39a Dnmt3b Dynlt1a Eef1b2
Eef2 Eif1 Eif1b Eif3f Eif3i Eif3k Eif4h Eno1b Erdr1x Fabp5 Fasn Fh1 Fkbp3 Fnta Fscn1 Ftl1 Ftl2-ps Fus Gar1 Gga2 Gja1 Glrx3 Gm10269 Gm10335 Gm10709
Gm11847 Gm12191 Gm12481 Gm12508 Gm16409 Gm19579 Gm2897 Gm3150 Gm3373 GM3601 Gm5805 Gm6402 Gmnn Gnai2 Gnas Gpi1 Gstp1 H3f5 Hadh Hmga1b Hmgb2 Hmgcs1 Hmgn1 Hmgn2-ps1 Hmgn5
Hnrnpa0 Hnrnpa2b1 Hnrnpdl Hspa8 Idh3g Igfbp2 Jpt1 Klhdc3 Krt18 Laptm4b Ldha Ldhb Lin28a LOC100503055 Luc7l3 Malat1 Map1lc3a Marcks Mcm7 Mdh2 Mdk Meg3 Mrfap1 Mt1 Mt2
Mtch1 Naa20 Naca Ndufa1 Ndufb10 Nherf1 Nhp2 Nt5dc2 Nutf2 Otx2 Park7 Pcbp1 Pcbp2 Pcbp4 Pdap1 Pebp1 Pgam1 Pgd Pgk1 Pgrmc1 Phb2 Pim2 Pisd-ps1 Pkm Plp2
Pomp Ppib Prdx2 Prelid1 Prmt1 Prom1 Psma7 Psmc4 Psme1 Psme2 Pycr2 Rab9 Rack1 Ran Rbbp7 Rbis Rbm3 Rbpms2 Rnps1 Rpl10 Rpl10a Rpl13a Rpl14 Rpl17-ps9 Rpl21
Rpl23a Rpl27 Rpl3 Rpl31-ps12 Rpl31-ps17 Rpl35 Rpl36 Rpl36a Rpl37rt Rpl39 Rpl8 Rplp0 Rplp1 Rpn1 Rps10 Rps12 Rps13 Rps15a Rps16-ps2 Rps18 Rps18-ps6 Rps19 Rps20 Rps21 Rps23
Rps24 Rps25 Rps27a Rps27rt Rps29 Rps3 Rps4x Rps6-ps2 Rps7 Rps8 Rpsa Rtraf Selenoh Sem1 Serbp1 Slc25a3 Slc2a1 Snhg4 Snhg6 Snrpb Snrpe Snrpf Snrpg Sod1 Srrm2
Stx3 Sumo1 Swi5 Syce2 Sycp3 Taf10 Taldo1 Tbrg1 Tceal8 Tead2 Tkt Tma7 Tmem234 Tomm20 Tomm6 Tpi1 Tpm4 Trh Tuba1a Tuba1b Tuba4a Txn1 Ubald2 Uqcrc2 Uqcrh
Vbp1 Ywhab Zfas1

Down-regulated or lower (347):
Nanog, Tubb5, Oaz1, Snrpd2, Ptges3, Spp1, Rpl9, Canx, Slc3a2, Smc3, Prps1l3, Ccna2, Rpl26, Atp5f1b, Ubc, Jade1, Rpl39l, Ppia, Snhg3, Rab5a, L1td1, Sparc, Cul4b, Fbxo15, Bzw1,
Rps6-ps4, Slc25a4, Mycn, Cct2, Eif2s3x, Faf1, Qrich1, Eif4a2, Tubb2b, ADSS, Rpl17-ps10, Slc2a3, Tmsb4x, B230214O09Rik, Gpx1, Gm2710, Nedd4, Actn4, Gm5643, Rps3a1, Gm4076, Sulf2, Tns3, Ube2s, Rsl24d1,
Hsp90ab1, Gpx4, Eif3a, Etv5, Eif4b, Eif4e, Hspb1, Nasp, Uqcrb, Ddx3x, Myl12a, Rbpj, Trap1a, Mtf2, Rpl23, Naa15, Erh, Mreg, Pcna, Gspt1, Sp1, LOC100048552, Matr3, H2az1, Atp5f1a,
Sp3, GM19420, Nme2, S100a11, Lars1, Tipin, Nckap1, Bex1, Ppp1cc, Rpl38, Morc1, Sinhcaf, Eif2s2, Eef1e1, Uchl3, Klf5, Dnmt3l, Oaz1-ps, Msh6, Lap3, Tmed2, Hspd1, Gng3, Ifitm3, Zfp982,
Eras, Morf4l1-ps1, Upp1, Mars1, Nsun2, Psmb5, Snrpa1, Pfn1, Dppa2, Mettl5, Rps11, Ctnnb1, Atp5mj, Uri1, Acot10, Hmgb1, Nop10, Trip12, Rpl41, Gm6788, Stmn2, Zwilch, Uba52, Timm23, Dppa5a,
Rpl12, Brix1, S100a6, Tet1, Gab1, Rpl24, Zfp42, Psmd2, Cfdp1, Eef1a1, Psat1, Rps6ka6, Rpl11, Eif3j1, Rps26, Jarid2, Cdc5l, Smarca5, Actb, Phc1, Cacybp, Arf6, Hat1, Mrps18b, Hnrnpu,
Capza1, Alyref2, Rrm2, Hspa9, Psmd14, Snx2, Sox2, Psmc6, Chchd10, Trim28, Mapk1ip1l, Qdpr, Fn1, GM20253, Rps14, Cth, Arl6ip1, Ywhaq, Psma2, Xpot, Ndufb4, Ifitm1, 2610319H10Rik, Tars1, Mymx,
Arhgap11a, Mtm1, Rpl28, Ccnb1, Usp7, Ruvbl2, Ivns1abp, Banf1, Ubb-ps, Psmb7, Supt16, Prps1, Hsph1, Hsp90b1, Hnrnpab, Xpo1, Tex10, Tet2, Nars1, Gm5879, Uqcrc1, Pum1, Adnp, Ash2l, Npm1,
Tcea1, Nucleolin, Asns, Cripto, Carnmt1, Ckb, Hspe1, Mid1, Scd2, Ctbp2, Got1, Cox4i1, Rpa1, Mcm5, Dars1, Snrpd3, Gm2223, Cct6a, Ooep, Klf2, Ipo5, Chchd2, Mrpl45, Csde1, Eif1a,
Caprin1, Eif3b, Wdr1, Polr2m, Tmsb10, Cox5b, Noct, Eed, Bsg, Sfpq, Gm16374, Hsp90aa1, Amd1, Cops2, Cltc, Slc25a5, Sgk1, Psma4, Psph, Gcsh, Rpl19, Hmces, Gm8225, Mthfd2, Lgals1,
Cd9, Rps2, Ppp4c, H2ac23, Gm10268, Rsl1d1, Rps28, Rhox5, Tcp1, Gart, Zfp960, Hnrnph1, Rpl32, Hk2, Higd2a, Usp1, Pou5f1, Srsf1, Hnrnpf, Emg1, Sars1, Ubr5, Hnrnpa1, Actr3, Pabpc1,
Get3, Egr1, Nid2, Slc29a1, Vim, Pdha1, Gm13363, H3f3b, Mlf2, Snu13, Eif5a, Top2a, Acot9, G3bp2, Enah, Hax1, Gars1, Rps15, Atp11b, Tdh, Akap12, Cep55, Parp1, Morf4l1, Gapdh,
Morf4l2, Ctnnal1, Prpf8, Myl6, Phlda2, Eif5, Tubb2a-ps2, Rpl27a, Zfp600, Cox5a, Rps4l, Eif3d, Mrpl24, Ipo7, Sap30, Psmd1, Rpl36al, Ranbp1, Rpl37a, Ifitm2, Sumo2, Eif4a1, Impdh2, Nufip2, Paics,
Manba, Nup205, Ube2a, Ptma, Srsf5, Rpl7a, Klhl13, Set, Ube2c, Lefty1, Socs3, Psmd8, Rars1, Gm5526, Mcm4, Rpl35a, Iars1, Csnk1a1, Rif1, Tomm40, Actg1, LOC630855
